Gene list: thiethylperazine-6154
Species: Homo sapiens
Database: Harmonizome dataset CMAP Signatures of Differentially Expressed Genes for Small Molecules
Set type: small molecule perturbation
Association: gene-small molecule associations by differential expression of gene following small molecule perturbation
Measurement: gene expression by microarray

Increased expression (100):
PELO CD2 MCM3AP DLGAP2 HCFC1R1 EFNA4 RASAL2 IL16 SMYD2 MAP4K1 ADCY1 METTL2B INSL5 PER3 PYCR3 CTC1 TFR2 CES3 PDE10A FGD1 GPR19 SAMD4A BMP15 ADCY6 ZNF185
ERICH1 NOX5 TRPV1 NUDT18 MFGE8 ADGRG2 NOS1 BCR DENND5B NF2 SMAD6 MCAM AGAP2 STARD13 PKNOX2 TEDAR MAP7 FMO3 AFF1 EPHB2 PDE4DIP LINC03124 GFER IGHG1 CRH
COL10A1 RRBP1 PRKCE CKM DTX2 ZNF235 SLAMF7 CD248 HGD ERN2 ARL2BP ICA1 FBXO31 ATP9B EXOSC2 ATN1 OGFR CD80 CCNK SLCO2A1 ANGEL2 IGLV3-19 SOCS7 ADCY9 RASGRP2
PCOTH ABCA2 PLD2 TGM4 VAV2 MST1 RNF6 H2BC11 KIF5C TPMT SOX4 H2BC14 ZNF446 TYR DYRK1A AHNAK KCNJ2 IRF4 SAFB KYNU EPN2 YOD1 CHRNE FLNC GPC1

Decreased expression (98):
ADGRE1, AEN, APOBEC1, ATP8B2, BBC3, CATSPERZ, CBX7, CCDC134, CDKL3, CELP, CHRNA6, CRMP1, CRY2, CTRL, CYB5R2, DHRS3, DLST, DUSP8, EEF2KMT, ELSPBP1, ERCC4, EYA3, FOXRED2, FRS3, GAA,
GABRR2, GDPD3, GNG4, GPR21, GPX2, GTF2A1, H2AC8, HAAO, HDAC7, HTR1B, IFNA14, IFNA17, IGLV1-44, IKZF5, IL12B, IL12RB1, INCENP, JHY, KLF3, LGALS4, LOC390998, LOC730101, LTC4S, MAK, MAP6D1,
MED9, METRN, METTL16, MOCOS, MRAS, MVD, NEAT1, NKX3-2, OPRPN, OR1G1, P2RX5, P2RY11, PAFAH1B2, PDPR, PGBD5, PIPOX, PKD1L1-AS1, PRKCZ, QTRT1, RAB33A, RABL3, RAC3, RASAL1, RNF126P1, RNF25,
RNPEPL1, RPUSD2, RSPH14, RTL8A, SGPP1, SLC22A14, SLC22A4, SLC2A9, SMUG1, STEAP1, TCTN1, TGFBR1, TIMP2, TRAF1, TRIM25, UNC119, USP5, WDR91, ZIC3, ZMAT3, ZNF276, ZNF480, ZNF862
